RPS6KB1 knockdown 96h A375
Homo sapiens, Enrichr library L1000 Kinase and GPCR Perturbations

Set type: genes differentially expressed after knockdown, knockout, mutation or overexpression of the named gene
Resource: https://clue.io/

Up-regulated or higher (300):
LMAN1L, NXPH3, CD101, HTR3B, ARHGAP33, NISCH, SMPD1, DYRK1B, SLC12A6, GBX1, FNDC8, QPCTL, MAGEL2, ZNF446, UBAP2L, PAX7, CPLX2, AKIRIN2-AS1, GPR45, GPLD1, FAM174B, SEMA4G, ATP1B4, SEC14L4, GRIN2B,
TLL2, AVPR1A, PNPLA2, POLR2A, GPR137, GNAT3, CCDC57, TMEM8B, VIM, SYN3, SLC2A4, ANKS1B, C5AR2, CIRBP, HOXA4, SERPINA1, LOC100131510, VIPR2, ATP6AP2, PDGFB, IDUA, GP6, WNT1, TRIM46, CT62,
CACNA1B, CNGB3, EML2, CADM4, FETUB, TNR, NPHP1, MED14, TMEM94, DNMT1, CNGB1, ZNF205-AS1, MPP2, TNK1, TAOK2, SIGLEC8, TAPT1, LFNG, IRF2BP1, SHBG, LOC100093698, CNOT3, IFNA6, PMCHL1, CFAP74,
SPO11, ASIC4, RAPGEFL1, GDNF, CPEB3, HOXA2, PRSS53, TRPM8, PCBD1, RNF208, NR2C1, DKKL1, NRXN3, P2RY1, LHX5, CHAD, PLPPR2, RPL37, MTMR8, SLC14A2, RPS4X, PAFAH1B2, JPH2, PPIL2, STXBP5L,
HYDIN, RAPSN, BRME1, DOCK5, RPL7A, BAZ2A, NOS1, LRRC37BP1, LOC400084, BRF1, BOK, MAP2K5, ATXN2L, SLC13A2, PIGQ, CEACAM4, TCL6, FKBP8, MTMR7, ABCB11, KCNJ9, CHEK2, ZNF771, GNAO1, PCDH11X,
PBXIP1, TBX6, RNF40, PSG7, F2RL3, FBXW10B, MTUS2, FAM13C, PYGO1, NENF, COQ7, PRKCG, ARSB, CTRL, SMG6, BMP8A, GAGE1, BTG4, ACVR1B, PPP1R37, BCAP29, AMELY, IL17A, LPAR2, CYLC1,
LINC00474, WNT10B, AOC4P, COL11A2, CACNA1G, NCBP3, SSX7, ARSF, HCRT, MORC1, PBX2, HCFC1, PHF2, EPHA5, CREBBP, ADAM30, ZNF234, SRCAP, DAGLA, SLC15A1, OS9, GLP1R, HTR4, AZGP1P1, FOXN1,
PPY2P, OR12D2, RNF121, SAGE1, OSBPL7, MCF2, FLJ20712, SIPA1L3, UNC50, LPAL2, MRTFA, DRD3, VENTXP1, SEMA6B, KRT83, MEGF8, SEMA4F, TUB, ARHGEF11, GRM7, SPIN2A, PPIA, TUBG2, CDK20, NYX,
CYP2A7P1, AKAP6, B3GALT1, TLE6, ZNRF4, PCDHB17P, KHSRP, WSCD2, SPACA1, KRT36, DMWD, MS4A2, RARS2, MGC4859, OR7E24, GPR50, TBX1, CHRNB3, IL3, WDTC1, VAMP2, OR1D2, MAP7, EEF1A1, RPS6KA6,
GABRG3, LRRC3, SAA3P, KIR3DX1, ZNF609, SLC49A3, PDE1B, RUNX2, KLK14, TCF20, BTRC, EAPP, PACC1, FOXD2, CHERP, DLGAP2, RCE1, KCNA2, KCNJ14, GPR135, LARGE1, CFL1, BICRA, ZBTB7A, SMARCC2,
S100A6, MEF2C, NPY6RP, SPR, GPR31, NEUROD4, PCDHA5, ABL1, SPTBN4, LDHB, PRRG2, MC1R, FOXL1, KLF8, KRT37, TP63, TIAL1, SEMA7A, PRR13, LOC100129648, SLC25A42, GIPR, RPLP1, KDM8, CCDC70,
BAZ1B, PIWIL2, SHCBP1L, TRIM3, RAI1, GPR85, B4GALNT1, TAC3, DMPK, NPAS3, OR2B6, SARDH, MYH15, OR3A2, RBMXL2, LINC00588, LDHAL6B, CNNM2, RXRB, EFCAB6, ZIC4, RNF17, TEX28, VPS53, TRPC5

Down-regulated or lower (300):
ABHD5, ACSM1, ACTR8, ADAM22, AFF2, AKR7A2, ALOX12P2, API5, APOM, AQR, ARFRP1, ARHGAP26, ARHGEF12, ARIH2, ASL, ASMT, ATF2, ATP6V1D, ATR, ATXN7L1, AVL9, BABAM1, BPY2, BRWD1, BTBD7,
BTN2A3P, C14ORF56, C19orf73, C1orf50, CACNG5, CAMKK2, CCDC40, CCL16, CCNH, CCR8, CD22, CDKAL1, CDKN2AIP, CGGBP1, CHM, CINP, CLEC4E, CLOCK, COASY, COPA, CRISP1, CROCCP3, CSTF1, CTDSPL, CYB5R4,
DALRD3, DCLK2, DCUN1D2, DDX19A, DGCR5, DHX29, DIAPH2-AS1, DIS3, DKFZP434C153, DOP1B, DPM2, DUS2, DUX4L8, EDDM3B, EDRF1, EIPR1, ELP6, ENSA, EPB41L5, ESR2, ETV3, ETV6, EXOG, EXOSC2, EXTL3,
EYA3, FAM149B1, FAM204A, FARS2, FARSA, FCAR, FGF21, FOXE3, FRAS1, FRMD1, FSTL4, GADD45GIP1, GAPDH, GART, GLI2, GLRA2, GNPDA1, GOLGA6A, GPR173, GPR32, GRB10, GRIA4, GRIK4, GTF2H1, GTPBP1,
GUK1, H1-6, H2AC4, H2BC3, H4C2, H4C4, HCG9, HERC4, HEXA-AS1, HINFP, HLA-DOA, HLCS, HNF4A, HR44, HSPA8, HTR1D, HTR5A, ICOSLG, IGHA1, IKBKB, IKZF2, IL9R, ILK, INTS11, INTS7,
ITPKA, JPT2, KANSL3, KLF12, KLHL12, KMT2D, KPNA3, KRT3, KRTAP2-4, KXD1, LDAH, LIN7A, LINC01565, LOC100131532, LOC100505870, LOC220077, LOC92249, LRP2BP, LRRC14, LRRN2, MAGEC3, MCM3AP, MCM3AP-AS1, MED27, METTL13,
MIR600HG, MPZL1, MRTO4, MSH3, MUTYH, NCBP1, NCKIPSD, NEK1, NEU3, NPY2R, NR2F6, OPRM1, OR12D3, OR2J3, OR7A17, ORC4, OSGIN2, PAXBP1, PCBP3, PCDHA3, PCDHGA1, PCDHGA10, PDX1, PFKFB4, PIK3CB,
PIP4K2A, PKDREJ, PKLR, PKNOX1, PLAAT2, PML, PNP, POLDIP3, POMP, POU3F1, POU3F4, PPP2R3C, PRDM11, PROP1, PRPF4, PSMC1, PSMD4, PSTPIP1, PTCH2, PTGIR, PTPN1, PTPRJ, PUF60, R3HCC1L, RAB11FIP2,
RAB2A, RABL3, RAD17, RAD51B, RAE1, RB1, RBBP9, RBMS2, RFX3, RFXAP, RGS14, RGSL1, RIF1, RPL24, RPLP0, RPS14, RPS15A, RPS27, RPS3A, RPSA, RRP8, RTEL1, RTF2, RUVBL1, SCAND2P,
SEMA3D, SETD2, SFI1, SFRP5, SLC13A4, SLC26A6, SLC39A9, SLC6A2, SLC9A3, SMIM8, SNAPC3, SNX13, SNX6, SOX14, SPATA31C2, SPIDR, SPINT3, SPOUT1, SQSTM1, SSTR1, ST3GAL2, ST8SIA3, STOML1, STX6, STX7,
SUPT20H, SUZ12, SYNJ2, SZRD1, TAAR3P, TAF1, TAF9B, TAS2R13, TAS2R14, TAS2R4, TDRD1, TFDP1, THRB, TLE1, TMEM50A, TMSB10, TMSB4Y, TOP3A, TRAPPC10, TRBV10-2, TRIM27, TRPC7, TTLL4, TTLL5, TUBGCP2,
TUBGCP5, TUSC2, UBC, UBE2B, UCP1, ULBP1, ULK4, VDAC1, VPS26C, WDR33, YY2, ZC3H11A, ZCCHC4, ZMAT5, ZNF197, ZNF250, ZNF335, ZNF460, ZNF480, ZNF507, ZNF550, ZNF614, ZNF701, ZNF79, ZSCAN32
